Organism: Homo sapiens
Source: Enrichr library LINCS L1000 Chem Pert
Set type: genes differentially expressed after treatment with a drug or compound
Resource: https://clue.io/

Up-regulated or higher (30):
BMP3, CHRNA2, DDX27, EPS8L1, GOLGA1, GPRASP3, GRK5, HBB, HNRNPA3, IER3IP1, IL22RA1, IQCH, JUN, KCNH6, MRPL24, MSX1, NOS2, NOTCH2, NOX4, NPAS1, NPY, NR2E3, NR4A3, NRF1, PHC1,
PIP4K2A, PKLR, RPA1, RREB1, ZKSCAN4

Down-regulated or lower (52):
AQP1 HDAC6 CLDN7 PSMD2 PTPN6 PTK2B SMNDC1 STAT5B BHLHE40 CARMIL1 CHIC2 AMACR CYLD HLTF NNT CCDC30 NHLRC2 CHRNA5 GNPDA1 EHMT1 AMDHD2 KIF14 DOC2B CALM1 DSN1
ARID5B MVB12B DNAI2 CCHCR1 HGD MELK SKIC2 COL10A1 BRD3OS HEBP1 CADM4 ARPC2 AURKA ICAM1 ANKRA2 KLHL21 AP3S2 CCL5 HNRNPH2 IQGAP1 ABCD2 BAD LYRM1 DGKG HLF
SH3BP5 EXTL3

Set: CPC004 PC3 6H-doxorubicin-10.0
